Organism: Homo sapiens
Source: Enrichr library LINCS L1000 Chem Pert
Set type: genes differentially expressed after treatment with a drug or compound
Resource: https://clue.io/

Up-regulated or higher (59):
MXRA5, GNG11, RGS10, PTGS1, CILP, FBLN1, ASAH1, TFPI2, SLC24A3, POSTN, COL6A3, DES, GALNT12, CCND2, CSTA, COL3A1, SLC4A4, FHL1, ITM2A, NMU, SLC39A6, ATP2B4, CFD, NUPR1, MAOA,
CETN2, ARL3, LTBP3, DCN, EIF5A, SRPX, EIF2S3, CYBB, CLIC5, VWA5A, CD74, AKR1C1, PEX11A, PDCD4, GPX3, TIMP3, SELENOW, ALOX5, BLNK, HLA-DQA1, MTUS1, AKR1C2, IDO1, SERPINE2, SCNN1A,
APOD, C3, PRAME, HGF, SLC39A8, IGFBP2, TNFSF10, GNA15, CFH

Down-regulated or lower (127):
- ADM (adrenomedullin)
- ADO (2-aminoethanethiol dioxygenase)
- ADORA2B (adenosine A2b receptor)
- AHR (aryl hydrocarbon receptor)
- AMD1 (adenosylmethionine decarboxylase 1)
- AMOTL2 (angiomotin like 2)
- ARID5B (AT-rich interaction domain 5B)
- ARL4A (ARF like GTPase 4A)
- ARL4C (ARF like GTPase 4C)
- ATF3 (activating transcription factor 3)
- AURKA (aurora kinase A)
- AZGP1 (alpha-2-glycoprotein 1, zinc-binding)
- BAMBI (BMP and activin membrane bound inhibitor)
- BAZ1A (bromodomain adjacent to zinc finger domain 1A)
- BCL10 (BCL10 immune signaling adaptor)
- BCL6 (BCL6 transcription repressor)
- BEX1 (brain expressed X-linked 1)
- BTG1 (BTG anti-proliferation factor 1)
- CBR3 (carbonyl reductase 3)
- CCN1 (cellular communication network factor 1)
- CCNE2 (cyclin E2)
- CCNF (cyclin F)
- CDC25A (cell division cycle 25A)
- CDCA4 (cell division cycle associated 4)
- CDKN2AIP (CDKN2A interacting protein)
- CEBPB (CCAAT enhancer binding protein beta)
- CEBPG (CCAAT enhancer binding protein gamma)
- CHIC2 (cysteine rich hydrophobic domain 2)
- CSNK1E (casein kinase 1 epsilon)
- CXCL8 (C-X-C motif chemokine ligand 8)
- DDIT4 (DNA damage inducible transcript 4)
- DDX28 (DEAD-box helicase 28)
- DKK1 (dickkopf Wnt signaling pathway inhibitor 1)
- DLX2 (distal-less homeobox 2)
- DNAJB1 (DnaJ heat shock protein family (Hsp40) member B1)
- DNAJB9 (DnaJ heat shock protein family (Hsp40) member B9)
- DNTTIP2 (deoxynucleotidyltransferase terminal interacting protein 2)
- DUSP1 (dual specificity phosphatase 1)
- DUSP5 (dual specificity phosphatase 5)
- DUSP6 (dual specificity phosphatase 6)
- DUSP7 (dual specificity phosphatase 7)
- E2F3 (E2F transcription factor 3)
- EDN1 (endothelin 1)
- EPHA2 (EPH receptor A2)
- ETS2 (ETS proto-oncogene 2, transcription factor)
- FASTKD5 (FASTK mitochondrial RNA regulator 5)
- FEM1B (fem-1 homolog B)
- FOSL1 (FOS like 1, AP-1 transcription factor subunit)
- FOSL2 (FOS like 2, AP-1 transcription factor subunit)
- FOXG1 (forkhead box G1)
- GADD45A (growth arrest and DNA damage inducible alpha)
- GADD45B (growth arrest and DNA damage inducible beta)
- GATA2 (GATA binding protein 2)
- GEM (GTP binding protein overexpressed in skeletal muscle)
- HBEGF (heparin binding EGF like growth factor)
- HERPUD1 (homocysteine inducible ER protein with ubiquitin like domain 1)
- HES1 (hes family bHLH transcription factor 1)
- HILPDA (hypoxia inducible lipid droplet associated)
- HMOX1 (heme oxygenase 1)
- HOXA5 (homeobox A5)
- ID1 (inhibitor of DNA binding 1)
- ID2 (inhibitor of DNA binding 2)
- IER2 (immediate early response 2)
- IER3 (immediate early response 3)
- IER5 (immediate early response 5)
- INSIG1 (insulin induced gene 1)
- JMJD6 (jumonji domain containing 6, arginine demethylase and lysine hydroxylase)
- JUN (Jun proto-oncogene, AP-1 transcription factor subunit)
- JUNB (JunB proto-oncogene, AP-1 transcription factor subunit)
- JUND (JunD proto-oncogene, AP-1 transcription factor subunit)
- KAT6A (lysine acetyltransferase 6A)
- KDM3A (lysine demethylase 3A)
- KLF10 (KLF transcription factor 10)
- KLF11 (KLF transcription factor 11)
- KLF4 (KLF transcription factor 4)
- KLF6 (KLF transcription factor 6)
- LDLR (low density lipoprotein receptor)
- MAFB (MAF bZIP transcription factor B)
- MAFF (MAF bZIP transcription factor F)
- MARCKS (myristoylated alanine rich protein kinase C substrate)
- MAT2A (methionine adenosyltransferase 2A)
- MCL1 (MCL1 apoptosis regulator, BCL2 family member)
- MCOLN1 (mucolipin TRP cation channel 1)
- MYBL1 (MYB proto-oncogene like 1)
- MYC (MYC proto-oncogene, bHLH transcription factor)
- NFIL3 (nuclear factor, interleukin 3 regulated)
- NFKBIA (NFKB inhibitor alpha)
- NUP62 (nucleoporin 62)
- NXT1 (nuclear transport factor 2 like export factor 1)
- PHLDA1 (pleckstrin homology like domain family A member 1)
- PHLDA2 (pleckstrin homology like domain family A member 2)
- PLK2 (polo like kinase 2)
- PPP1R15A (protein phosphatase 1 regulatory subunit 15A)
- PTX3 (pentraxin 3)
- RAP2B (RAP2B, member of RAS oncogene family)
- RBM15 (RNA binding motif protein 15)
- RHOB (ras homolog family member B)
- RLF (RLF zinc finger)
- RND3 (Rho family GTPase 3)
- RRS1 (regulator of ribosome synthesis 1)
- SERTAD2 (SERTA domain containing 2)
- SGK1 (serum/glucocorticoid regulated kinase 1)
- SIK1 (salt inducible kinase 1)
- SLC16A3 (solute carrier family 16 member 3)
- SLC38A2 (solute carrier family 38 member 2)
- SMAD3 (SMAD family member 3)
- SMAD7 (SMAD family member 7)
- SOX4 (SRY-box transcription factor 4)
- SOX9 (SRY-box transcription factor 9)
- SUV39H1 (SUV39H1 histone lysine methyltransferase)
- TACSTD2 (tumor associated calcium signal transducer 2)
- TBX3 (T-box transcription factor 3)
- TFAP2C (transcription factor AP-2 gamma)
- TGIF1 (TGFB induced factor homeobox 1)
- THBS1 (thrombospondin 1)
- TICAM1 (TIR domain containing adaptor molecule 1)
- TIPARP (TCDD inducible poly(ADP-ribose) polymerase)
- TLR4 (toll like receptor 4)
- TM4SF1 (transmembrane 4 L six family member 1)
- TSC22D2 (TSC22 domain family member 2)
- TUFT1 (tuftelin 1)
- VEGFA (vascular endothelial growth factor A)
- WEE1 (WEE1 G2 checkpoint kinase)
- XBP1 (X-box binding protein 1)
- YRDC (yrdC N6-threonylcarbamoyltransferase domain containing)
- ZFAND5 (zinc finger AN1-type containing 5)
- ZFP36L2 (ZFP36 like 2 zinc finger CCCH-type)

Gene set: LJP006 HS578T 3H-CGP-60474-1.11
